Gene list: PMSF
Species: Homo sapiens
Database: Enrichr library LINCS L1000 Chem Pert Consensus Sigs
Set type: genes differentially expressed after treatment with a drug or compound
Resource: https://maayanlab.cloud/sigcom-lincs/#/Download

Up-regulated or higher (247):
A2M, ABCA1, ADGRL2, AHNAK, AHNAK2, ALDH1A3, ALOX5, ANXA1, APOL1, ARHGAP29, ARHGEF6, ARL5A, ASCL1, ASPH, ATF3, ATP2B4, ATP6V1A, AXL, AZIN1, BCHE, BEX3, BEX4, BTBD3, BTG3, C3,
CADM1, CASP8, CAST, CAT, CAV1, CBX7, CCP110, CD300A, CD36, CD46, CD59, CDH1, CEMIP2, CHI3L2, CHL1, CHN1, CHRDL1, CLCN3, CLPX, CNN3, COL15A1, COL3A1, COLEC12, CRABP1, CRIP1,
CTNND1, CTSH, CX3CR1, CXADR, CXCL8, CYP26B1, CYP4B1, DAAM1, DDX3Y, DDX42, DEFB1, DLD, DNAJA3, DOCK4, DRC9, EDEM3, EFNB2, EGR3, EIF1AY, EIF5, ELOVL5, EMP1, EMP2, EPCAM, ERAP1,
ERBIN, ETS1, FABP4, FABP5, FAM107A, FAM131A, FKBP1B, FOXC1, FRY, FRZB, FXR1, GDE1, GIMAP5, GIMAP6, GLO1, GPC3, GPM6B, GPX3, GRAMD1C, GRB7, GSTT1, GTPBP8, HACD3, HELLS, HEY1,
HEY2, HLA-DOB, HPGD, ID1, IGFBP5, INHBB, IPO7, KDM5D, KIF5C, KLHDC3, KLK5, KRT7, LAMA4, LAMC1, LAMP3, LEPROT, LGMN, LIMS1, LITAF, LMO3, LPAR6, LPP, LRIG1, LTA4H, LTB,
LY6H, LY86, MAN2A1, MCAM, MCCC1, MECOM, MGP, MLF1, MMP11, MOAP1, MPZL2, MRPL15, MRPS16, MRTFB, MT1M, MUC5AC, MX1, MX2, MXRA5, MXRA8, MYBPC1, MYH10, NCALD, NDN, NID1,
NME4, NOTCH3, NPIPB3, NRN1, NUCKS1, OLFM1, OXA1L, P2RY14, PALMD, PDE9A, PEG3, PELI1, PER2, PHACTR4, PHF20, PIK3CA, PLK2, PLPP1, PLS3, PPL, PRKAR2B, PTGER3, PTPRM, PTPRN2, RAB13,
RANBP6, RAPGEF2, RBMS1, RELN, RFC5, RGCC, RNASE6, RNF144A, RNF167, RPS4Y1, RPS6KA1, RSL1D1, RUFY2, RUVBL1, S100A2, S100B, SALL2, SAT1, SDC2, SELENOP, SELENOW, SERPINB9, SERPING1, SFRP1, SFTPA2,
SHC1, SLC25A14, SLC26A2, SMARCA1, SNAPC5, SOBP, SOSTDC1, SPAG16, SPARCL1, SPON1, STAP1, STUB1, SYNM, TACSTD2, TBC1D4, TBC1D9, TCEAL9, TCFL5, TFPI, THBD, TM7SF2, TMEM14B, TMOD3, TMT1A, TNC,
TNFAIP2, TNFSF10, TRIB2, TRIM44, TRPS1, TSPYL5, TUBB2A, UBQLN2, UGP2, UPK1B, UQCRC2, USP9Y, VCL, VTCN1, VWA5A, VWF, ZBTB10, ZC3HAV1, ZMYM2, ZMYND8, ZNF277, ZNF91

Down-regulated or lower (247):
ACAA2, ACE2, ACOT7, ACVR1B, ADAM12, ADD3, ADO, AGTR1, ALDOB, ANPEP, ANXA4, AOC1, AOPEP, AP3S1, APMAP, APOD, ARPC1B, ASNS, ATP13A1, ATP13A3, AZU1, BBOX1, BCL2A1, BMP4, BPI,
C9, CALB1, CAMP, CARD10, CCL4, CCL5, CD320, CD38, CD44, CD9, CDA, CDH17, CDK4, CEACAM1, CEACAM5, CEACAM6, CEACAM8, CEMIP, CERS2, CFB, CHI3L1, CITED1, CLC, COL16A1, COMP,
CPA3, CPD, CRISP3, CRP, CTPS1, CTSG, CXCL5, CYP27B1, CYP4F2, DACH1, DACT1, DCN, DDIT4, DDX3X, DDX49, DEFA4, DEPTOR, DNAJB1, DPP4, DPYS, DUSP2, ECM1, EFEMP1, EIF1AX, ELANE,
ELMO1, EMP3, EPHA3, ERLIN1, ESR1, FAH, FAR2, FBP1, FGFR3, FKBP11, FSD1, G3BP1, GABRE, GALNT14, GATA6, GATM, GLG1, GOLM1, GPR137B, GRB14, GREM1, GRINA, GSTA1, GSTP1, GTF3A,
HBD, HGF, HMG20B, HMOX1, HSPA6, IFITM2, IGFBP6, IGLL1, IL2RG, IL32, IMPA1, INSIG1, IPO13, ITGBL1, JMJD6, KBTBD11, KDM6A, KIAA0753, KLK11, LCN2, LEPROTL1, LGALS4, LIPG, LMNB2, LPCAT1,
LRP5, LRRC59, LSM7, LTF, MAGEB2, MALL, MAP7, MAPKAPK2, MGAM, MN1, MORC4, MPO, MTHFD2, MTRR, MYB, NDUFS6, NECTIN3, NELL2, NFKBIB, NHERF1, NME1, NSDHL, OLFM4, P3H2, PAK1,
PAN2, PCNA, PCSK5, PDGFRL, PDZK1, PDZK1IP1, PENK, PEX11A, PFDN2, PFKFB3, PHLDA1, PIEZO1, PIP4K2C, PKM, PNP, POLR2I, POU4F1, PPM1H, PPP1R3C, PPP2R5E, PRDX4, PRODH, PRTN3, PSMD8, PTGIS,
PUDP, RASSF4, RBM23, RBM34, RCAN1, RCN3, RGS2, RIDA, RNASE2, RNASE3, S100A6, S100A8, S100A9, S100P, SAP30, SERPINE2, SFRP4, SH3BGRL3, SHB, SIGIRR, SLC12A2, SLC12A8, SLC1A1, SLC1A5, SLC26A6,
SLC27A2, SLC2A5, SLC36A1, SLC39A14, SLC3A1, SLC67A1, SLC75A1, SLC7A5, SLC7A7, SLCO1B3, SMC1A, SNX7, SPINK2, SRD5A1, SRGN, STAR, STC1, SUB1, SULF1, SUPV3L1, SUV39H1, TBCB, TCN1, TENT4A, TEX10,
TFF1, TFF3, TGFB1, TM4SF4, TMEM176B, TOMM34, TPM2, TPSAB1, TPSB2, TRH, TRIB3, TYMS, UBA1, VCAM1, VDR, VNN1, WFS1, XBP1, XPO7, ZNF185, ZNF586, ZRSR2
